Organism: Homo sapiens
Source: Enrichr library Gene Perturbations from GEO
Set type: genes differentially expressed after knockdown, knockout, mutation or overexpression of the named gene
Resource: http://www.ncbi.nlm.nih.gov/geo/

Up-regulated or higher (241):
ABHD2 ACP3 ACTG2 ADAM2 AGR2 AMBP ANG APMAP ARID5A BBS1 BIK BMP4 BRINP3 BTN3A2 C3 CA8 CADM1 CD82 CEP83 CERS4 CGA CHPF2 CLDND1 CLGN COPZ2
CP CPB1 CRAT CREB3L1 CREB5 CTSO CXCL12 CYB5R1 CYBRD1 CYP1B1 CYP2C8 DDAH1 DEPTOR DHCR24 DLX2 DNAJB2 DNAJB4 DNMBP DOCK2 DTX2 DUSP10 EAF2 EGFL7 EHD3 ELAPOR1
ELOVL2 EMP1 ENDOD1 ENPP2 ENTPD6 ESRRG EVL FAAH FAM114A1 FAM117A FAM13A FAM171A1 FARP1 FBLN5 FDFT1 FGF13 FHL2 FKBP11 FKBP9 FOLH1 FOLH1B FRY GALNT2 GFPT1 GFRA1
GHR GNMT GPC4 GRB14 GREB1 GUCY1A1 GUSBP15 H2AJ HCP5 HEY1 HGD HGSNAT HIF1AN HLA-A HLA-B HLA-J HMBOX1 HMGCS1 HMGCS2 HMOX1 HOXC4 HSPA1A HSPA1B HTR2C IGF1R
IGFBP4 INSIG1 JHY KAT6B KCNK15 KCNMB1 KIZ KLF3 KLHL2 LAMA5 LAMC1 LCN2 LETMD1 LHFPL6 LMBR1L LMO4 LOC100510224 LONP2 LRIG1 LTB LTF MAMLD1 MAN1A1 MB MIA3
MID1 MIPEP MKNK2 MORC4 MSMB MSMO1 MTUS2 MYL5 MYLK MYO1E MYRIP NAGPA NAT1 NELL2 NKX2-2 NPY1R NREP NUCB2 NXF2 OLFML2A ORAI3 OSGIN1 OSR2 P3H1 P4HA1
P4HA2 PALMD PBXIP1 PCYOX1 PDGFRL PDZK1 PFKM PIP PLA2G4C PLAC1 PMP22 PODXL PON3 PPARGC1A PPP1R3D PRCP PROM1 PTGES PTPN13 QSOX1 RABEP1 RABEP2 RAMP1 REPS2 RET
RHOBTB1 RHOH RNASE4 RP2 RTN1 RTN2 SCG5 SERPINH1 SERPINI1 SGCE SGK3 SH3BGR SH3TC1 SHROOM2 SIX1 SLC12A5 SLC1A1 SLC24A3 SLC29A2 SLC35F5 SLC39A6 SLC44A4 SMA4 SMCO4 SOX3
SPATA2 SPATA7 SPHAR SQLE SRPX ST3GAL1 SULF1 SYBU TBC1D16 TCN1 TFF1 TFF3 TGFB3 TIMP3 TLR2 TMCC1 TMEM164 TMEM268 TMEM62 TMPRSS3 TOX3 TRAF5 TRAK1 TRIM22 TRIM6-TRIM34
TSC22D3 TSKU TSPAN8 UBD UGDH ULBP2 UNC119 VLDLR WNT4 ZBED8 ZC3H12A ZFYVE26 ZNF512B ZNF516 ZNF552 ZSCAN26

Down-regulated or lower (359):
S100A8, ODAM, NEDD4, PLK1, VAMP3, RPIA, APOO, S100A9, RECQL4, RACGAP1, TMEM135, DEPDC1, GTSE1, FERMT1, IDH3A, KCTD9, SLC7A6, MT1X, CDK1, ATP2B1, CDC45, RBM8A, CRABP2, WFDC2, MCM2,
MOCS2, TTK, DKK1, MCM4, LOC642846, GPX3, PLBD1, SIRAL2, LGALS3, NCAPG2, SLC35A5, CDCA8, APOD, CRYAB, GAS1, SNX5, OGDH, CENPM, DTYMK, DMXL1, KNTC1, RHOC, MLH1, RBPJ, ATR,
ATF3, CLDN1, KIF14, ASAP1, CDC20, HLA-DRB1, ZWINT, CHMP5, FOXM1, CCNF, GATD3, GPNMB, SAMHD1, KIF23, UGT1A4, NMU, GDPD3, MCOLN3, ITGB3BP, INPP5A, CHN1, LAD1, NAP1L4, CCSER2, GTF2I,
PTTG1, ABHD10, APOBEC3B, CENPF, GALNT1, UBE2H, PAK2, ACP6, EGR1, PSMB6, ACADM, GGH, CHEK2, TRMT13, SLC25A15, GINS3, MTCL1, LYRM1, IGFBP3, RAD51AP1, CCDC47, LRP2, CEP55, TRIP13, STK38L,
TROAP, MFSD6, PRIM1, APIP, CXADR, MPHOSPH9, SOCS2, CERS6, TIPIN, TMPO, KIF11, RNFT1, SUZ12, TTC9, STBD1, SKA1, NXPE3, CDC50A, VTCN1, MYC, CCNE2, OAS3, RAD54L, LOC81691, EFEMP1,
LYN, CHST11, ATAD2, PTTG3P, CENPI, MELK, MYBL1, HMMR, WWP1, PPP2R1A, DCPS, UPK2, CIT, PGCKA1, SERPINB6, SPDL1, SLC5A6, KIF15, BUB1B, RNASEH2A, NCAPH, PMEL, NCAM2, STAG2, OSTM1,
ESPL1, DECR1, HIBCH, DHRS11, UBE2C, MCM5, ZWILCH, AURKB, MCM10, MAPK1, RPRM, CPAP, MIS12, SPAG5, ASF1B, AURKA, LINC00963, EPHA4, MT1F, ZNF652, SLC16A6, GLUD1, ARL4C, KIF18B, SLIT2,
IFIT3, BRCA2, CCNB1, SUCO, SLC30A9, TGFB2, RGS16, IFIT2, PARPBP, NHLRC2, KRT81, GNG5, LAMP3, ELOVL6, ORC3, CDC25B, SPHK1, CHEK1, FANCG, P2RY2, B4GALT4, GINS4, L1CAM, WEE1, NEMP1,
ITGB8, TACC3, SLC35C1, OIP5, HLA-DRA, BPGM, PBK, LIN7A, MAD2L1, CILK1, KIF2C, CCNB2, RPA3, SRBD1, CENPA, TMEM230, PPP1R3C, MFAP3L, TGFBI, NASP, HLA-DRB5, NRGN, GINS2, DEK, TYMS,
CENPN, DLGAP5, UBL3, SHLD2, SLC30A1, SFN, LETM1, P3H2, OPA1, TPX2, DIO1, ASRGL1, PPIP5K2, PRELID3B, TCIM, CAV1, UCHL5, KMT5A, JUNB, ZNF165, HLA-DMA, ITGB6, LIMCH1, CBX6, TK1,
ISCA1, DCP2, SPC25, ANP32E, MNAT1, RRM1, EDEM1, SHCBP1, OBI1, PLS1, APOBEC3A, DTL, FADS1, PIK3CA, HJURP, RASGRP1, PHACTR2, SPANXC, FIRRM, ASPM, CASP3, RBKS, RASL11B, TNFSF10, CCNA2,
SNX10, CDO1, CBFA2T3, NUSAP1, HCAR3, CLIC4, NCAPG, H4C11, NDC80, SLCO4A1, UPF3A, LIF, SAMD4A, OXSR1, MKI67, HPS5, SMC2, H2AZ2, EGR3, FILIP1L, NEK2, LSG1, UGT1A10, RAB28, CLDN9,
CBX5, KIFC1, GPN3, RAB11FIP2, CKS1B, BLM, FANCI, SLC39A14, CYP4B1, UPK1A, SLCO4C1, ACE2, RND1, POLE2, EGLN3, PIMREG, CDC6, STAMBP, TMEM254, CDKN3, DCPH1, MDC1, HELLS, EXOSC9, ATP8A2,
PVALB, NR1D2, GPSM2, CDCA3, PIGF, PIGA, EXO1, RNF6, BIRC5, F2RL1, ELP4, PALS2, KIF4A, TNFRSF11B, GMNN, GPR87, REV3L, KCNN2, GINS1, TOP2A, UBE2G2, SLK, HMGN4, PSRC1, LMNB1,
VGLL1, CENPU, HSPA14, MPZL2, ANXA1, KIF22, CXCL10, PRC1, KIF20A

Gene set: MAPK1 KD human GSE24592 sample 2891
Study: GSE24592
